Gene set: Tetracycline
Species: Homo sapiens
Database: Enrichr library LINCS L1000 Chem Pert Consensus Sigs
Set type: genes differentially expressed after treatment with a drug or compound
Resource: https://maayanlab.cloud/sigcom-lincs/#/Download

Up-regulated or higher (234):
CTH, TRIP6, MOCOS, TNFRSF11B, EIF4EBP1, MT1HL1, GK3, AKR1C3, ASNS, ID1, LRIG1, GPR37, CDK14, TMEM267, KRT7, G6PD, PCSK1, SERPINA1, CDC42EP3, ATF3, AIMP2, RNF167, CXCL2, CPS1, MT1H,
MCOLN1, ASPH, SLC38A2, CEMIP, NUCKS1, GADD45A, CXCL14, PHGDH, CA2, REG1A, SLC25A6, ADH1C, HLTF, ALDH3A1, ATF4, CAMKK2, MT1G, HERPUD1, SMAD1, INPP4B, INSM1, MAN1C1, ALDH2, MT1X, SLC7A1,
HMGB3, UROD, SLC3A2, XBP1, JAG1, EPHX1, SLC38A1, CDC20, HPD, XPOT, FGG, STC2, FOXG1, MGP, PLVAP, TXNDC9, RAD23B, TNC, STEAP3, TGIF1, ZZZ3, CD3D, SSBP2, GDF15, GTPBP2,
GGH, RRS1, TRIB3, PURA, ASPM, CALB1, HIRA, TBC1D16, SYBU, CST3, SELENBP1, EDEM1, IRS2, GFPT1, CCNA2, RRBP1, MRTFB, GCLC, EIF5, MPRIP, ZCCHC8, MED1, PYCR1, CENPE, CCL19,
CBX5, SHMT2, GRB10, CP, NFE2L2, TDO2, DNAJB9, POU2AF1, UBQLN2, SLC1A5, QDPR, SLC43A1, ALDH6A1, IGFBP5, RNF128, MTHFD2, PRDX2, GOT1, APLP2, GOLGA5, CHAC1, LRIF1, TCEA1, SLC7A11, AKR1B10,
JADE2, G0S2, LRRC8D, NTS, APOL6, INHBE, NES, TP53, LEF1, CPD, CBS, CXCL13, BHMT2, C5, UBE2C, MYC, BET1, ZFAND1, MAP4K4, CEBPB, HMOX1, GK, SALL1, VEGFA, ADH5,
JCHAIN, TSC22D3, RPS4Y1, NNMT, LMO4, SERPING1, LY96, MAVS, SLC1A4, CXCL9, SLC6A9, GCLM, SPG11, DEFA6, SLC7A5, SH3YL1, LRP2, CCL21, MRPS18B, SLCO1B3, BHMT, SLC2A10, SLC27A2, TBL1X, MID1IP1,
ALDOB, MET, DDIT3, GLDC, TCIM, SLC30A5, JADE1, FGB, PSPH, DKC1, RIDA, LMO3, CXCL12, ARHGEF2, F3, ASS1, PSAT1, SHMT1, HAX1, LAP3, IPCEF1, TRAF5, DDIT4, SCG5, IFRD2,
CSNK1A1, EIF2S2, TOP2A, MT1F, PBLD, ADCY1, NUPR1, NAV2, IDO1, GSTT1, PGD, TPBG, MTHFD1, CEBPG, SLC7A8, GNG11, PCK2, AGT, FGA, SV2B, SPEN, KRCC1, CREBBP, IFRD1, MT1E,
TST, OARD1, CDKN1B, NQO1, CDC25B, DNAJA3, FST, GPX2, TSKU

Down-regulated or lower (247):
RAMP1, JUP, FILIP1L, PLEKHJ1, TUBA1A, PDZD2, RAB11A, DNAJA1, CRABP2, RAI2, DLK1, TM4SF1, SFRP4, PPP1R3C, PAPSS2, ALOX5AP, PEG10, HS3ST1, KLK10, COL10A1, HOPX, PMP22, TNNC1, TMOD1, PRAME,
MAGEB2, IFT57, QPCT, SLC2A5, KLK11, IFI6, TCL1B, RHOC, EDN3, HSPA8, PTCH1, SOX17, TNNT1, IGF2BP3, BLNK, CFD, DMD, MXRA7, RGS13, SYNGR2, CYB5R1, CTSV, TENT5A, ATP6V1D, ISG20,
CLIC3, CAV2, S100A9, CILP, DKK3, LRP4, S100A4, IL1R2, LGR4, ITGAM, KRT13, GPATCH8, LAMP5, WWC1, BAG3, TIMP3, TGFB1, FCGR2B, WNT5A, TLR1, STC1, CKM, CDC42, HSPB8, TFAP2C,
WLS, TMEM100, MSX1, LGALS1, GDPD5, ME1, PEG3, PPFIBP1, SORL1, MFAP2, PI3, KIF5C, CASP10, FGFR3, CD200, NLGN4X, TNNI2, CDC42SE1, HILPDA, SORBS1, SMPX, STON1, TUBB2A, CALCRL, SYNM,
ABHD11, DRC9, SLPI, SERPINA5, TDRD7, TGFBR2, MEF2C, SCGB1D2, NDNF, EMP1, CSRP3, COL11A1, GMPR, ZNF586, PNMA8A, SST, TNIP1, KLK8, MSMB, ENPP4, KLK5, MYO6, TCEAL2, RRAS2, MMP12,
CLTB, FNBP1, SPARCL1, MLF1, DHRS2, ACAA1, HBB, ATP1B3, GAL, GLO1, TTN, ENC1, CEACAM7, ASRGL1, IDH2, CAVIN1, TMEM255A, PDLIM3, FAM162A, REEP1, CD37, SPARC, PRPH, LYPD1, THBS4,
ABCA8, YWHAE, SAMD4A, JPT1, KRT19, DIPK1A, SCD5, GPRC5A, NSG1, YPEL5, COLEC12, TEX10, RGS10, CYCS, MYL2, PLIN3, CD74, TPPP3, SELENOW, RGS2, GRB7, PRR5L, HPGDS, MYBPC1, MYRF,
GASK1B, STIMATE, STAR, ESR1, BCAS1, KLK7, DPYSL3, CLIC5, EZR, S100A10, GSTP1, PRKD3, EDNRA, PLA2G15, CRIP1, CD83, SCGB2A1, S100A8, THAP11, TCAP, CYP4B1, HSPB1, CGA, PRKD1, CSTB,
NLRP2, HSPA12A, DIRAS3, ABCG2, LIMS1, ASCL1, BICD1, ABLIM1, RAB11FIP1, TPM2, TCTA, TSPAN7, NPTX2, PLAT, SERPINF1, EMP3, CTTN, POLR2L, SEMA3C, CKB, DES, RASSF2, ANKRD6, IL10RA, CYTH4,
TNNI1, HOXC6, TPM3, HSPH1, SERPINB9, DCN, ALDOC, SPON1, PLA2G4A, PWWP3A, AHNAK, TCF21, OPHN1, PROM1, RHCG, SCUBE2, GJA1, FGF9, NUTF2, OGN, EEF1A2, TRIM36
